# CPC016 HT29 6H-jlk 6-10.0

Organism: Homo sapiens
Source: Enrichr library LINCS L1000 Chem Pert
Set type: genes differentially expressed after treatment with a drug or compound
Resource: https://clue.io/

Up-regulated or higher (29):
ALDOB, AMT, AMZ2, BATF, C6orf62, CASKIN2, CBFA2T2, CD81, CDC16, CEP97, CLN3, DPY19L2P2, DSG2, EP300, ERGIC3, GNAS, HLTF, ING1, LYRM1, MBNL2, NAXD, PHGDH, POLD4, PROS1, PTK2B,
SIKE1, SLC22A1, SSTR3, SYNGR3

Down-regulated or lower (31):
ACACA, ADRA1A, APOBR, ATXN7L1, BAD, BAHCC1, BRF2, BTF3P11, CAPN10, CCDC30, CFLAR, CLOCK, DYRK1B, FBLN2, GUCY1B1, IGF1R, IL16, IREB2, IRF1, KCNA2, LLPH, LPGAT1, LRP3, PAGR1, PHKG2,
POLR2I, REEP4, SNHG20, ZNF783, ZNF787, ZNHIT3
